Gene list: Drospirenone_NCI-H2347
Species: Homo sapiens
Database: Harmonizome dataset Tahoe Therapeutics Tahoe 100M Perturbation Atlas
Description: Drospirenone perturbation in NCI-H2347 cell line (Tahoe Therapeutics)
Set type: drug perturbation
Association: gene-drug perturbation associations by differential expression of gene following drug perturbation
Measurement: gene expression by RNA-seq

Increased expression (100):
- NDRG1 (N-myc downstream regulated 1)
- PLEC (plectin)
- MYH9 (myosin heavy chain 9)
- TSC22D2 (TSC22 domain family member 2)
- HSP90B1 (heat shock protein 90 beta family member 1)
- BHLHE40 (basic helix-loop-helix family member e40)
- EEF2 (eukaryotic translation elongation factor 2)
- ASPH (aspartate beta-hydroxylase)
- NFKBIZ (NFKB inhibitor zeta)
- LAMC2 (laminin subunit gamma 2)
- LOC112694756 (uncharaterized LOC112694756)
- VEGFA (vascular endothelial growth factor A)
- ERO1A (endoplasmic reticulum oxidoreductase 1 alpha)
- ELL2 (elongation factor for RNA polymerase II 2)
- HSPA5 (heat shock protein family A (Hsp70) member 5)
- GRB10 (growth factor receptor bound protein 10)
- HNRNPA1 (heterogeneous nuclear ribonucleoprotein A1)
- MSN (moesin)
- TRIO (trio Rho guanine nucleotide exchange factor)
- SDC4 (syndecan 4)
- TNIP1 (TNFAIP3 interacting protein 1)
- MAL2 (mal, T cell differentiation protein 2)
- LAMB3 (laminin subunit beta 3)
- GPRC5A (G protein-coupled receptor class C group 5 member A)
- RPL3 (ribosomal protein L3)
- SLC2A1 (solute carrier family 2 member 1)
- DHX15 (DEAH-box helicase 15)
- RNF145 (ring finger protein 145)
- CTNNB1 (catenin beta 1)
- PGK1 (phosphoglycerate kinase 1)
- KRT8 (keratin 8)
- HSPA8 (heat shock protein family A (Hsp70) member 8)
- USP3 (ubiquitin specific peptidase 3)
- HNRNPH1 (heterogeneous nuclear ribonucleoprotein H1)
- RAD21 (RAD21 cohesin complex component)
- MARCHF6 (membrane associated ring-CH-type finger 6)
- UBA6 (ubiquitin like modifier activating enzyme 6)
- CALR (calreticulin)
- FAM13A (family with sequence similarity 13 member A)
- EEF1A1 (eukaryotic translation elongation factor 1 alpha 1)
- DDIT4 (DNA damage inducible transcript 4)
- CNBP (CCHC-type zinc finger nucleic acid binding protein)
- SEMA3B (semaphorin 3B)
- NAMPT (nicotinamide phosphoribosyltransferase)
- MYO5B (myosin VB)
- NONO (non-POU domain containing octamer binding)
- NUMA1 (nuclear mitotic apparatus protein 1)
- TFG (trafficking from ER to golgi regulator)
- DUSP10 (dual specificity phosphatase 10)
- IGFBP3 (insulin like growth factor binding protein 3)
- EZR (ezrin)
- SFTPA2 (surfactant protein A2)
- MAP4K5 (mitogen-activated protein kinase kinase kinase kinase 5)
- YBX3 (Y-box binding protein 3)
- FXR1 (FMR1 autosomal homolog 1)
- MAP4K4 (mitogen-activated protein kinase kinase kinase kinase 4)
- HNRNPA2B1 (heterogeneous nuclear ribonucleoprotein A2/B1)
- PLAU (plasminogen activator, urokinase)
- RAD23B (RAD23 nucleotide excision repair protein B)
- ADAM9 (ADAM metallopeptidase domain 9)
- SREK1 (splicing regulatory glutamic acid and lysine rich protein 1)
- KDM3A (lysine demethylase 3A)
- TMSB4X (thymosin beta 4 X-linked)
- MXD1 (MAX dimerization protein 1)
- FLNA (filamin A)
- HNRNPD (heterogeneous nuclear ribonucleoprotein D)
- APP (amyloid beta precursor protein)
- ANXA5 (annexin A5)
- ITGB1 (integrin subunit beta 1)
- HNRNPDL (heterogeneous nuclear ribonucleoprotein D like)
- FAM3C (FAM3 metabolism regulating signaling molecule C)
- YTHDC1 (YTH N6-methyladenosine RNA binding protein C1)
- BNIP3L (BCL2 interacting protein 3 like)
- NUP58 (nucleoporin 58)
- SUPT5H (SPT5 homolog, DSIF elongation factor subunit)
- ITGA3 (integrin subunit alpha 3)
- AHDC1 (AT-hook DNA binding motif containing 1)
- UGCG (UDP-glucose ceramide glucosyltransferase)
- ATP13A3 (ATPase 13A3)
- TSPAN15 (tetraspanin 15)
- PUM1 (pumilio RNA binding family member 1)
- HLA-B (major histocompatibility complex, class I, B)
- TRA2B (transformer 2 beta homolog)
- LRATD2 (LRAT domain containing 2)
- CAPZA2 (capping actin protein of muscle Z-line subunit alpha 2)
- ANXA11 (annexin A11)
- PPP2R2A (protein phosphatase 2 regulatory subunit Balpha)
- SF1 (splicing factor 1)
- DHX9 (DExH-box helicase 9)
- MPRIP (myosin phosphatase Rho interacting protein)
- FOSL1 (FOS like 1, AP-1 transcription factor subunit)
- ARRDC3 (arrestin domain containing 3)
- MSMO1 (methylsterol monooxygenase 1)
- DYRK1A (dual specificity tyrosine phosphorylation regulated kinase 1A)
- CCNL1 (cyclin L1)
- RBPJ (recombination signal binding protein for immunoglobulin kappa J region)
- PRKAR1A (protein kinase cAMP-dependent type I regulatory subunit alpha)
- CLIP4 (CAP-Gly domain containing linker protein family member 4)
- PCBP2 (poly(rC) binding protein 2)
- HRNR (hornerin)

Decreased expression (100):
- GAPDH (glyceraldehyde-3-phosphate dehydrogenase)
- LPP (LIM domain containing preferred translocation partner in lipoma)
- ITGA2 (integrin subunit alpha 2)
- HSP90AA1 (heat shock protein 90 alpha family class A member 1)
- EXT1 (exostosin glycosyltransferase 1)
- SAMD4A (sterile alpha motif domain containing 4A)
- ZSWIM6 (zinc finger SWIM-type containing 6)
- PTMA (prothymosin alpha)
- EFNA5 (ephrin A5)
- LIMCH1 (LIM and calponin homology domains 1)
- CCND1 (cyclin D1)
- TPT1 (tumor protein, translationally-controlled 1)
- TMSB10 (thymosin beta 10)
- ALCAM (activated leukocyte cell adhesion molecule)
- FBXO32 (F-box protein 32)
- PARP14 (poly(ADP-ribose) polymerase family member 14)
- GOLGB1 (golgin B1)
- GNAS (GNAS complex locus)
- SEC31A (SEC31 homolog A, COPII component)
- IFI16 (interferon gamma inducible protein 16)
- TM4SF1 (transmembrane 4 L six family member 1)
- AP3B1 (adaptor related protein complex 3 subunit beta 1)
- FNIP1 (folliculin interacting protein 1)
- PDLIM5 (PDZ and LIM domain 5)
- VCL (vinculin)
- RPL34 (ribosomal protein L34)
- MYO1E (myosin IE)
- ARID4B (AT-rich interaction domain 4B)
- MAP4 (microtubule associated protein 4)
- FTL (ferritin light chain)
- RAI14 (retinoic acid induced 14)
- CANX (calnexin)
- GBE1 (1,4-alpha-glucan branching enzyme 1)
- FBXO34 (F-box protein 34)
- TTC3 (tetratricopeptide repeat domain 3)
- ERBIN (erbb2 interacting protein)
- GOLGA4 (golgin A4)
- RPL35A (ribosomal protein L35a)
- ZBTB20 (zinc finger and BTB domain containing 20)
- RPS8 (ribosomal protein S8)
- ARHGAP20 (Rho GTPase activating protein 20)
- WSB1 (WD repeat and SOCS box containing 1)
- MAP3K13 (mitogen-activated protein kinase kinase kinase 13)
- CEP350 (centrosomal protein 350)
- SOX4 (SRY-box transcription factor 4)
- NF1 (neurofibromin 1)
- RAB11FIP1 (RAB11 family interacting protein 1)
- MCU (mitochondrial calcium uniporter)
- ARIH1 (ariadne RBR E3 ubiquitin protein ligase 1)
- RPS25 (ribosomal protein S25)
- PALLD (palladin, cytoskeletal associated protein)
- RPLP1 (ribosomal protein lateral stalk subunit P1)
- RCOR1 (REST corepressor 1)
- ARHGEF3 (Rho guanine nucleotide exchange factor 3)
- RPS23 (ribosomal protein S23)
- S100A10 (S100 calcium binding protein A10)
- RBM47 (RNA binding motif protein 47)
- RPS13 (ribosomal protein S13)
- RAB7A (RAB7A, member RAS oncogene family)
- ANKIB1 (ankyrin repeat and IBR domain containing 1)
- ASH1L (ASH1 like histone lysine methyltransferase)
- RPL9 (ribosomal protein L9)
- P4HA1 (prolyl 4-hydroxylase subunit alpha 1)
- INTS6 (integrator complex subunit 6)
- CDK13 (cyclin dependent kinase 13)
- IFIH1 (interferon induced with helicase C domain 1)
- ETV6 (ETS variant transcription factor 6)
- RPS24 (ribosomal protein S24)
- SMURF1 (SMAD specific E3 ubiquitin protein ligase 1)
- ISG15 (ISG15 ubiquitin like modifier)
- CSTB (cystatin B)
- RPLP2 (ribosomal protein lateral stalk subunit P2)
- TMEM165 (transmembrane protein 165)
- TIMP2 (TIMP metallopeptidase inhibitor 2)
- KDM2A (lysine demethylase 2A)
- SH3KBP1 (SH3 domain containing kinase binding protein 1)
- CD2AP (CD2 associated protein)
- FBXL20 (F-box and leucine rich repeat protein 20)
- NIPBL (NIPBL cohesin loading factor)
- EIF1 (eukaryotic translation initiation factor 1)
- RPS29 (ribosomal protein S29)
- IFI27 (interferon alpha inducible protein 27)
- AHNAK (AHNAK nucleoprotein)
- IFI6 (interferon alpha inducible protein 6)
- TPM4 (tropomyosin 4)
- MYO6 (myosin VI)
- ARHGAP5 (Rho GTPase activating protein 5)
- MAP1B (microtubule associated protein 1B)
- ANKRD12 (ankyrin repeat domain 12)
- BLZF1 (basic leucine zipper nuclear factor 1)
- ANKHD1 (ankyrin repeat and KH domain containing 1)
- PLSCR1 (phospholipid scramblase 1)
- BBX (BBX high mobility group box domain containing)
- NUMB (NUMB endocytic adaptor protein)
- ANKRD17 (ankyrin repeat domain 17)
- RIGI (RNA sensor RIG-I)
- SCFD1 (sec1 family domain containing 1)
- MDK (midkine)
- MON2 (MON2 regulator of endosome-to-Golgi trafficking)
- BMPR2 (bone morphogenetic protein receptor type 2)
